# CPC006 HCC515 6H-BRD-K68548958-20.0

Organism: Homo sapiens
Source: Enrichr library LINCS L1000 Chem Pert
Set type: genes differentially expressed after treatment with a drug or compound
Resource: https://clue.io/

Up-regulated or higher (87):
- AAGAB (alpha and gamma adaptin binding protein)
- AASS (aminoadipate-semialdehyde synthase)
- ADCYAP1 (adenylate cyclase activating polypeptide 1)
- AGRN (agrin)
- AKAP8L (A-kinase anchoring protein 8 like)
- ALDH3A1 (aldehyde dehydrogenase 3 family member A1)
- ALDOB (aldolase, fructose-bisphosphate B)
- AMT (aminomethyltransferase)
- AMZ2 (archaelysin family metallopeptidase 2)
- ANKRD12 (ankyrin repeat domain 12)
- ANP32A (acidic nuclear phosphoprotein 32 family member A)
- APOE (apolipoprotein E)
- AQP1 (aquaporin 1 (Colton blood group))
- ARID5B (AT-rich interaction domain 5B)
- AURKA (aurora kinase A)
- BAZ2A (bromodomain adjacent to zinc finger domain 2A)
- BCKDK (branched chain keto acid dehydrogenase kinase)
- BCL10 (BCL10 immune signaling adaptor)
- BDH2 (3-hydroxybutyrate dehydrogenase 2)
- BNC2 (basonuclin zinc finger protein 2)
- BSPRY (B-box and SPRY domain containing)
- BTNL2 (butyrophilin like 2)
- C6orf62 (chromosome 6 open reading frame 62)
- CA4 (carbonic anhydrase 4)
- CACTIN (cactin, spliceosome C complex subunit)
- CASKIN2 (CASK interacting protein 2)
- CBL (Cbl proto-oncogene)
- CCDC25 (coiled-coil domain containing 25)
- CCR3 (C-C motif chemokine receptor 3)
- CD7 (CD7 molecule)
- CD81 (CD81 molecule)
- CDH15 (cadherin 15)
- CDHR1 (cadherin related family member 1)
- CFH (complement factor H)
- CHAF1B (chromatin assembly factor 1 subunit B)
- CHD5 (chromodomain helicase DNA binding protein 5)
- CLCNKB (chloride voltage-gated channel Kb)
- CLDN7 (claudin 7)
- CLN3 (CLN3 lysosomal/endosomal transmembrane protein, battenin)
- COL11A2 (collagen type XI alpha 2 chain)
- COQ8A (coenzyme Q8A)
- CRBN (cereblon)
- CYP2A7 (cytochrome P450 family 2 subfamily A member 7)
- DDX10 (DEAD-box helicase 10)
- DHFR (dihydrofolate reductase)
- DICER1 (dicer 1, ribonuclease III)
- DMAC2L (distal membrane arm assembly component 2 like)
- EPS8 (EGFR pathway substrate 8, signaling adaptor)
- ERLIN1 (ER lipid raft associated 1)
- GTF2E2 (general transcription factor IIE subunit 2)
- HADHA (hydroxyacyl-CoA dehydrogenase trifunctional multienzyme complex subunit alpha)
- HDAC6 (histone deacetylase 6)
- HSP90B1 (heat shock protein 90 beta family member 1)
- HSPH1 (heat shock protein family H (Hsp110) member 1)
- IGHM (immunoglobulin heavy constant mu)
- INVS (inversin)
- ITGA2B (integrin subunit alpha 2b)
- ITGB3 (integrin subunit beta 3)
- ITPR2 (inositol 1,4,5-trisphosphate receptor type 2)
- JAK3 (Janus kinase 3)
- KIF5C (kinesin family member 5C)
- KLK10 (kallikrein related peptidase 10)
- LOXL1 (lysyl oxidase like 1)
- LST1 (leukocyte specific transcript 1)
- LYRM1 (LYR motif containing 1)
- MTHFD2 (methylenetetrahydrofolate dehydrogenase (NADP+ dependent) 2, methenyltetrahydrofolate cyclohydrolase)
- NALF2 (NALCN channel auxiliary factor 2)
- NR0B1 (nuclear receptor subfamily 0 group B member 1)
- NR0B2 (nuclear receptor subfamily 0 group B member 2)
- NR2F6 (nuclear receptor subfamily 2 group F member 6)
- NREP (neuronal regeneration related protein)
- OGT (O-linked N-acetylglucosamine (GlcNAc) transferase)
- PCDHGA11 (protocadherin gamma subfamily A, 11)
- PHGDH (phosphoglycerate dehydrogenase)
- PKP3 (plakophilin 3)
- PLEKHA5 (pleckstrin homology domain containing A5)
- PLEKHA6 (pleckstrin homology domain containing A6)
- PMPCA (peptidase, mitochondrial processing subunit alpha)
- PTK2B (protein tyrosine kinase 2 beta)
- RAB3GAP1 (RAB3 GTPase activating protein catalytic subunit 1)
- RITA1 (RBPJ interacting and tubulin associated 1)
- RNF34 (ring finger protein 34)
- SMC1A (structural maintenance of chromosomes 1A)
- UTP14A (UTP14A small subunit processome component)
- XRCC4 (X-ray repair cross complementing 4)
- ZNF586 (zinc finger protein 586)
- ZSCAN32 (zinc finger and SCAN domain containing 32)

Down-regulated or lower (29):
ABCD3, ADAM17, ADH5, ANAPC5, BCL6, BRD4, BZW1, CLINT1, COPS7B, COPS8, CREBBP, GNB1L, GYPA, GZMK, H2BC8, HLA-DMA, HOMER2, IGFALS, IKBKE, IMPDH1, LDAH, LINC01565, OR10J1, OTUB1, SMYD3,
SNX11, TCF20, TM4SF1, TOX4
